# LJP006 A375 24H-PHA-793887-0.37

Organism: Homo sapiens
Source: Enrichr library LINCS L1000 Chem Pert
Set type: genes differentially expressed after treatment with a drug or compound
Resource: https://clue.io/

Up-regulated or higher (105):
ABCC10, AK1, AKR1B10, ANPEP, AOC1, AREG, ARG2, ARL4C, ASS1, ATP1A2, ATP1B1, ATP6V1D, CBR3, CCL20, CCPG1, CD24, CD47, CD55, CDKN1A, CEACAM1, CLGN, COL13A1, CRYBG1, CTTN, DDAH1,
DECR1, DHRS2, DNAJA3, DPP4, DUSP1, DUSP5, DUSP6, EEF1A2, F2RL1, FAS, FHL2, FXYD6, GADD45A, GDF15, GLIPR1, GLRX, GLS, GREM1, H1-2, H2AC6, H2BC12, H2BC12L, H2BC5, H2BC6, H2BC7,
H2BC9, H3C10, HBEGF, HSPB8, HSPH1, ICAM3, IFRD1, IL7R, INAVA, ISG20, JPT1, KLHL41, KRT81, LDOC1, LXN, MAST2, MMP7, MT1X, MYBPC1, NCOA3, NR4A2, OLR1, PAPSS2, PDE4B, PDZK1IP1,
PEG10, PHLDA1, PHLDA2, PNMA8A, PPP1R3C, PRNP, RAB29, RGS2, RIOK3, S100A7, SERPINB5, SERPINE2, SH3BP5, SLC25A4, SLC67A1, SOX9, TCEAL2, TFRC, TIGAR, TM4SF1, TMEM158, TNFRSF10B, TRIB3, TST, TTN,
TUBA4A, UCHL3, VEGFC, ZEB1, ZNF331

Down-regulated or lower (88):
ANP32B, ASPM, AURKA, AUTS2, BCL11A, BIRC5, CCNA2, CD36, CDH1, CDK1, CFD, CIT, CLMN, COG2, COL6A2, CRTAP, DDIT4, DLGAP5, DLK1, DPT, DUT, EIF4B, ENPP2, ERBB3, ESD,
FST, GLUL, GSTP1, GSTZ1, GUCY1A1, GUCY1B1, HLA-DPA1, HMGB1, HMGB2, HMGN2, HNRNPL, HSD17B11, HSPA2, IGFBP2, INSIG1, KCNS3, KHDRBS3, KIF20A, KRT19, KRT5, KRT6A, LBR, LDB2, LPAR1, LTF,
LY6E, MAOA, MAP7, MYCL, NPM1, NR2F2, NRN1, NSA2, NUSAP1, OLFML2B, PDP1, PLCB1, PLK1, PLP2, PLTP, POLE2, PTPRZ1, RBM3, RNASE1, RNF130, RPL31, RPS5, RPS9, SMC4, SNHG32,
SORBS1, SRI, STMN1, SYNCRIP, TCF4, TCFL5, TFF3, TMPO, TPSAB1, TPSB2, TRMT5, TUBB, ZNF22
